Organism: Rattus norvegicus
Source: Enrichr library TG GATES 2020
Set type: genes differentially expressed in rat or human cells and tissues after a compound
Resource: https://toxico.nibiohn.go.jp/english/

Genes (200):
Ddx21, Irf7, LOC102555400, Cdc20, Cndp1, Eml4, Tex2, Abhd13, Ccnl2, Ly6e, Pvr, Irak1bp1, Pnpla3, Tsr1, Fndc3b, Pkdcc, Atrn, Cdr2, Myo5c, Pnisr, Coq8a, Nrbp2, Cenpw, Ndufaf4, Sorl1,
Procr, Nkiras1, Slc43a1, Pdgfrb, Baz1a, Hpse, Mpg, Carhsp1, Gadd45a, LOC100911030, Ifit3, Amigo3, Col1a2, Tsku, Tent4a, Pak1ip1, Noct, Ugt2b1, Mturn, Herc6, Cul2, Abcc2, Cyp3a23-3a1, Rab17, Pla2g12a,
Arhgef37, Taf4b, Hnrnpu, Irf9, Srxn1, Jcad, Coq10b, Ildr2, LOC102547700, Trib3, C2h4orf46, Lancl1, Ephx2, Nsun4, Slc3a2, Foxh1, Pgam5, Acox2, Zfp612, Meox2, Pde3b, GM28035, B3galt6, Gadd45b, LOC100910558,
Fmo1, Atl2, Slc20a1, Kif20a, Pabpn1, Irs3, Daam1, Slc35e3, Nfat5, Akap8l, Bbs1, Epb41l5, Prlr, Fasn, Nifk, P2ry2, Wdr43, Nat8f5, Tec, Slc16a12, Ccdc86, Tnfaip8l1, Dgkd, Ctps1, Sltm,
Lypd8l1, Creg1, Maff, Cldn10, Steap3, Gnl2, Hspb1, LOC100910424, Pdp2, Trmt61a, Dynlt3, Kank1, Me1, Dact2, Mnd1, Mx1, Col5a2, Wdr91, Nutf2, LOC100912167, Slc13a2, Rbm39, Oas1a, Pnkd, Ypel2,
Ap1s3, Mrpl47, Lpl, LOC102554026, Cinp, Azin1, Tmem140, Gys2, Nceh1, Id4, Rell1, Cxcl10, Hnrnpa2b1, Slc25a37, Hmmr, Ddhd1, Gpd1l, Tp53rkb, Pdzrn3, Rtn4rl1, Rcan2, Pggt1b, Stbd1, Spink1, Eef1akmt2,
Rsad2, Efna1, Hopx, Mcat, Gadl1, Ubash3a, Snrnp48, Limk2, Wee1, Ptdss2, Gzma, Isg15, S100a6, Eif1a, Pex11a, Abraxas1, Gcnt2, Ptpn21, Hycc2, Arhgef19, Fitm2, Cers6, Htatip2, Rrp12, Por,
Rbm5, Slc6a9, Gpcpd1, Cyp26b1, Angptl4, Map7, Cep95, LOC100912093, Nolc1, Tbc1d31, Ms4a6a, Plek, Zfand2a, Vav2, Eef1e1, Tlr7, Cdk14, Prr5, Alas1, Tsc22d1, Serpina7, Mdm2, Obp3, Srfbp1, Slc22a4

Gene set: 6hr trimethadione
